KLRD1
Homo sapiens, Harmonizome dataset LINCS L1000 CMAP CRISPR Knockout Consensus Signatures

killer cell lectin-like receptor subfamily D, member 1. Natural killer (NK) cells are a distinct lineage of lymphocytes that mediate cytotoxic activity and secrete cytokines upon immune stimulation. Several genes of the C-type lectin superfamily, including members of the NKG2 family, are expressed by NK cells and may be involved in the regulation of NK cell function. KLRD1 (CD94) is an antigen preferentially expressed on NK cells and is classified as a type II membrane protein because it has an external C terminus. Three transcript variants encoding two different isoforms have been found for this gene. [provided by RefSeq, Jul 2008] (NCBI Entrez Gene Database, 3824)

Link: https://ncbi.nlm.nih.gov/gene/3824
Set type: gene perturbation
Association: gene-gene associations by differential expression of gene A following perturbation of gene B
Measurement: gene expression by L1000 assay

Increased expression (249):
OLFM4 CXCL14 SMC1A AQP3 CASP10 DEFA5 FRZB FGFR3 JCHAIN FCGBP IGFBP4 GLOD4 TMEM158 XPO7 DEFA6 LCN2 TSPAN7 TFPI HBB GPM6B PHLDA1 LRP4 RPS4Y1 C7 PLAT
CHRDL1 CEACAM6 REG3A IFITM1 CLCA1 NIBAN1 PRUNE2 REG1B DUOX2 TRIB2 KRT2 PTPRZ1 COPS7A KRT1 DPYD TSPAN4 ALDOB DNASE1L3 MMP1 CCND2 CD38 CCNF ADIRF AOC1 SPINK1
CDC42EP3 NES DNAJA3 ITGA8 DPEP1 CXCL12 BCHE ADH1B FABP1 NUDT11 AHNAK2 PITX3 PTCH1 MFHAS1 WNT5B PCP4 AQP1 TYRP1 COL6A3 A2M MYH11 KRT15 HPGD ERLIN2 TPSAB1
EMP3 LORICRIN ATP10B L1TD1 MT1E SATB2 PRKDC MT1H NFATC3 QPCT RNASE1 CCDC47 SCN3A FOXM1 ITGB4 SMTN LPAR6 TIAM1 TECR AKT3 GUSB CD320 PPP1R3C CASP1 EPHB2
ACSL5 SDC1 ENO2 KANK2 DMBT1 EDNRB MATN2 CRYBG1 LDB2 MT1G CDKN1B LMNB1 NSG1 ZFP36L1 SORBS3 PARM1 SLC37A4 TRIM29 NANOG NUCB1 SPRY2 GLDC DHFR ARSL KLRB1
CYTL1 ZBTB18 PLBD1 LAMC1 ZDHHC6 GJA1 MAN1C1 SPINK4 CEACAM7 PRKCA COL6A2 IL33 SLC75A1 SPINK5 REG1A CPA3 DNMBP PKP1 ADGRG6 KCTD9 MMP7 HS2ST1 GATAD2A PDZK1IP1 ATP1A1
GPM6A ARG1 NUCKS1 CEACAM5 MDC1 UNG IL2RG FXYD6 INAVA PSIP1 MAOA SFN SERPINB4 TENT5C PSMD4 EMP2 PDZRN4 KRT6A GNAS FXYD1 PTK2B FXYD5 TNS3 TXNIP GOLPH3L
MMP12 TGOLN2 GSPT2 TAPBP RPIA CTSD PLIN2 HTRA1 WASHC4 SDC3 MYBL1 UBA1 CYP39A1 PLEKHA5 C1R C1QB PID1 CHP2 SLC39A2 DENND2B GANAB CDH1 FBLN1 UGT2B28 LXN
KHSRP TRAF5 ARHGEF9 IGLL1 VWA5A H2AZ2 CYP2C18 RNF43 GPX2 HOPX SMAGP SPRR1B SLCO1B3 CDC7 SUV39H1 TNC LYVE1 PRKCB KRT5 PRKD3 CLIP3 OLFML2A HSD17B6 AP2A2 EPHB3
CTSK CDHR1 RBM8A HEPH LIN28A SLC22A3 MT1HL1 PRODH PFN1 RTF1 TGFBR3 EPHX2 SUB1 GALC ATP2B4 ARL4C HGF NOTCH1 RAPSN KIF18B STARD5 FABP7 MCM6 NID1

Decreased expression (250):
MAP7, SHTN1, RGCC, CD55, HSPA1A, KRT18, KRT7, GAB2, SGK1, PTK2, DHRS2, LTF, SLC7A11, CA2, BIK, MIR22HG, ZNF652, INHBA, ANXA3, SLC31A2, RASSF2, EPCAM, FTH1, KLF6, POLDIP2,
EGR1, ENPP2, STXBP2, CXCL8, CLNS1A, CKS2, CGA, ZKSCAN1, TFRC, TNFAIP3, LIMCH1, CLDN7, EVI2A, RSL1D1, GRAMD2B, PEG3, CPE, AMDHD2, BEX4, AK1, TNNC1, MB, PIP, HSPA8, PRKAR2B,
SLC38A1, TBC1D8, LYZ, NFKBIA, AREG, H2BC12, AKIRIN1, CCN2, ADAMTS5, KLF9, MYO6, SMCO4, SFRP4, YIPF5, MAGEA1, SULF1, ODC1, CX3CR1, RAB11FIP1, COG7, EGR2, PMAIP1, LIMA1, MAGEA12, ATP6V1D,
GPR37, ASPH, CTTN, IL32, ALDH1A1, CDKN1A, SYNGR3, WSB2, PAK1, TFF1, PLOD2, MS4A6A, FPGS, NR4A2, ABAT, PRKCZ, FBN1, APOBEC3B, THBS2, HMOX1, PLIN3, JUNB, PCLAF, ACSL3, OXA1L,
SERPINB2, C3orf52, CPD, NEDD9, SOD2, SSR3, GUSBP3, MNDA, CCNB1IP1, BSPRY, BCAS4, ALCAM, PTBP3, KLHL24, CLU, LMO2, GPX1, MYL1, COL15A1, JMJD6, MYL2, CDS1, INSR, MYRF, AGT,
LMCD1, ACTN2, KLHL41, RHOB, GPX4, ZNF91, IL21R, HSPE1, COMP, LOXL1, RRP12, BST2, MYH2, GCH1, TIMM13, DSP, TCEAL9, SNX13, CRK, THBS4, CAMK2N1, JPT2, F13A1, ERBB4, TOX3,
MFAP5, ACTA1, GOLGA8A, LYRM2, HSPA6, GASK1B, VCAN, TWF2, AMIGO2, ACP1, CXCL13, ADM, DSE, RGS13, SNAP23, ZNF721, TIPARP, TNFRSF12A, TMEM135, CPM, COL4A5, PEG10, SCGB2A1, ITGAV, PTGIS,
ISG20, ADAMTS1, RAB32, MICAL2, EXOSC4, PTER, IL1R2, CHORDC1, CD164, CEL, STK39, H2AC25, MEG3, EEF1A2, TNNC2, SH3TC1, NOX4, E2F5, CCDC88A, CHMP1B, F5, HSPA4L, GFUS, FOSB, PDE4DIP,
STATH, COL10A1, ASPN, IFNGR1, SNAPC1, MED6, RSRP1, CRIP1, STC2, MAGEB2, MOBP, MEF2A, MLF1, NMD3, CST3, CSTA, GTF2H3, RIN2, MRPS16, TCIM, TLR2, MOG, ELL2, TMPRSS4, CHKA,
LRRC15, STAG3, AAMDC, DNAJB2, TIMM22, GLUL, TYMP, SEPTIN8, UVRAG, CUX1, TMEM165, BBOF1, CADM1, IRAG2, OAZ3, RAB40B, SLC9D1, FADS3, SCARB2, IQCK, RABGAP1L, PROM1, RGS10, PSMB5, COL9A3
